Gene set: TAAR8 knockdown 96h HA1E
Species: Homo sapiens
Database: Enrichr library L1000 Kinase and GPCR Perturbations
Set type: genes differentially expressed after knockdown, knockout, mutation or overexpression of the named gene
Resource: https://clue.io/

Up-regulated or higher (300):
ILF3, FRAT2, SLC7A10, RFC1, NR2F6, EXOSC1, HCRTR2, ANGPTL7, CLDN14, CFAP68, ZNF682, FOXC2, NCLN, HDGFL3, PCDHB8, TRPM1, PAN2, FEZF2, SPAM1, ATF6B, ZNF440, MYO7A, ZNF335, SRR, UCP1,
METTL1, PPIAL4A, NABP1, PHACTR2, ZNF204P, SPTBN5, DKKL1, SPN, LPAL2, PPP2CB, ARHGEF9, ZNF81, OR1A2, JAK3, ACTR10, STRN, ZNF345, GARNL3, AVPR1A, PITPNM3, IMPG1, ZNF277, LOC100131510, MGC2889, MATN3,
GRK4, MLNR, ATXN3L, KCNB2, AVIL, ADAM19, CNDP2, KSR1, OR2H2, ZNF154, ARMCX4, MAGEB4, ZNF287, FRMD1, CHAT, IL5RA, BPNT1, NTSR2, HNRNPA3P1, KRTAP5-9, MRPS11, CYSLTR2, WWC1, LCMT2, DOP1A,
PTTG2, LOC282997, CHRM2, ZNF695, HGF, TTTY2, PCDHB17P, ZNF550, PRPS1L1, GCM2, ATF7IP2, FOXD2, TRPC7, LOC257152, NBR2, PDE6C, PIWIL2, CIAPIN1, CYSLTR1, AP1AR, KCNIP2, CTAGE11P, DLGAP1, CBX4, BTC,
NHERF4, ZNF613, MYG1, FBXW10B, HCRTR1, CYP2U1, BCCIP, IFNA2, OR2C1, SLC2A10, OR10H3, DCC, FN3KRP, HEY2, MKRN3, AHCYL1, SIGLEC7, TTLL5, LOC51145, NOX3, UBA52, MC4R, VENTXP1, TF, DRD3,
MYO7B, FKBP9, NAPG, SH3BP2, RAPGEF4, SLC7A4, AKAP13, HSPA9, FBXO22, USP34, TMA16, TAS2R8, FASTKD2, CYP2A7P1, JCAD, FCGR1A, HERC1, POU2F3, MAGEC3, NACA2, LY6G6E, CCL22, HCN4, MYCT1, LOC1720,
SULT1B1, ZNF835, MPHOSPH6, KIF25-AS1, SOX15, SLC4A8, RUNX1, PMFBP1, FARS2, BCL2L11, TEX261, KMT2D, DEFA5, AVPR2, TRPA1, RAD21L1, TLE6, GFRA2, POU4F3, TRPC3, BNIP2, PAX4, SLC4A10, LGALS13, NPBWR2,
AKAP4, OXT, SNAPC5, MTMR7, GPALPP1, DGKQ, MCHR1, PAPOLB, CDX2, MAP4K1, CDADC1, PPP4R4, GDF10, OR7E87P, FOXD3, ARHGEF38, HECA, INPP5K, PCDHGA11, AVPR1B, NPVF, MUC7, LHX2, KPLCE, C1orf54,
RAD17, REG3A, EPCIP, CCT8L2, NEU3, PLCB2, H4C7, FSHB, KRT19P2, NPAP1, RS1, SLC25A42, TRO, NXF2, LOC100287483, FAHD2A, ZCCHC14, LCOR, TMEM39B, GRIP1, ACVR1B, ACSM1, LOC100093698, DCHS2, LINC00260,
H1-6, SP3P, MUC3A, VPS50, MBP, CAPN5, ABI3BP, OPRM1, ODAD2, EXO5, PFAS, LOC100130354, ZBTB7A, TULP2, MTRF1L, CDC14A, AOC2, ZNF518A, OLFML2A, CST5, OR2B2, MSH4, SLC12A4, PCDH11X, ZNF780B,
EMC8, HBEGF, POU6F2, SMG7-AS1, TEF, LARP7, OR11A1, SERPINB10, ADCY10, HIF3A, RIPPLY3, RSRP1, PRKN, OR2F2, ATP2B3, PHF14, NOL7, ALLC, EXOC6B, IL10, PLCB1, WNT2B, FAM168B, SNW1, ZNF391,
AMZ2, C8G, IGSF1, DDX42, TPRA1, R3HCC1L, ZPR1P1, LOC441204, SSTR1, ZNF749, MSH6, ZNF407, SLC16A10, TAS2R4, MYO3A, LAMB4, POLD3, DELEC1, GFM1, SLC27A6, TK2, CHPT1, SCGB1D1, USP7, CDH12

Down-regulated or lower (300):
USP49, CCNB1, AGRN, PLOD3, TSN, YBX3, VPS26C, SOS2, ONECUT1, LOC646934, CEMIP2, SV2B, BTBD7, GRM6, LTBR, GTF2A1, EFCAB6, ERO1A, DNAJB12, LEPR, RPS28, CSTPP1, ASMT, SMC1A, USP19,
NSUN7, RFXANK, MAP7, FOCAD, RPL35A, DNAJB2, YIF1A, IRGC, SMOX, ARFGAP2, UNC93A, SP140, MITF, PZP, CNGB3, ZSCAN16, PRDM2, TYW2, TFIP11, TAAR5, CYP2E1, FBXO28, PSPN, ATP5PF, CFAP410,
PPFIBP2, DDHD2, CHRNE, DNAJC4, RAB6A, TPP1, MRPL48, OR7A17, SNAI1, LAPTM5, COPB2, HRH4, FRAS1, ZNF3, CDK2AP1, MGLL, ARK2N, UBE2A, HMGN4, FABP2, LBH, ZBTB22, INTS14, TFAP2C, S1PR1,
CAPZB, OCA2, SGCA, RAB11FIP3, TP53AIP1, DYRK1A, ZNF750, FILIP1L, SLC35F6, CRX, LRP5, CKAP5, CYLC1, F7, BRF2, FARSA, GADD45A, ULK4, SETD4, PGCKA1, CRY2, PIP5K1B, LYPLA2P1, FBXO42, MTMR4,
BTD, KIR3DL1, DNM2, ANKS1B, CDK5R1, DLG1, PSD4, DMC1, LIMK1, U2AF2, FAT1, ALG12, LOC100507009, PAK1, SRSF4, SEC24C, PHB2, GPSM2, CYP2C8, P2RX3, GRK2, CYP2W1, NOL6, SMG5, CACNA1F,
CLBA1, P4HA1, PCNA, TNFRSF11B, TUBA1A, EIF2B2, PSME4, MBL1P, ZNF132, ADAM2, KEAP1, MAPK13, DUSP13B, STAMBPL1, CBLN1, HTR1D, GNLY, ARSJ, WRAP53, KIR2DL2, PIP5K1A, RNF121, RNPEPL1, SDHB, GIGYF2,
SALL1, TGFB1, TSPAN9, RABIF, IPO5, ACTL7B, ISOC2, NTF3, PIN1P1, RASSF7, SKP2, GNAS, TAF6, NDUFAF7, ARHGEF1, ATP6AP2, ITSN1, LRFN4, SLC43A1, PDE6G, SUPT4H1, CYP4F11, GPATCH3, H4C13, GRTP1,
TMEM238L, GSN-AS1, GDF11, CHRD, KIF23, NENF, AVEN, KRT37, EXTL3, DHTKD1, GUSB, PDS5B, HSPBP1, HERC3, GATD3, CYP2B6, GRM1, DCAF11, ADCYAP1R1, FCN2, DCAF15, PCYT1A, RPS12, HPGD, SSTR5,
CCDC33, LAMC2, CLSTN1, NAA80, KLRD1, CHRNA3, ZSWIM8, SPATA31C2, RANGAP1, SCN1B, GYS2, ZNF358, ATP6V0A1, FAM186A, NUDT7, MAFF, KREMEN2, IKZF4, SIRT7, SLC30A5, LOC145678, ARMC7, CTAGE1, RABL3, DDX4,
CASP6, MAN1B1, ABCG4, F2, ZNF668, TGFBR1, ADAM12, PRCP, GPD2, METTL8, EDN1, MIA3, TSPAN2, UGGT1, LILRB1, UBE2NL, ICAM1, RPP38, ALOX12B, GCGR, GOLT1B, NBR1, SLTM, NGB, CACNA1S,
KRT3, RFTN1, ABTB2, RNF126P1, IGF1R, AZGP1P1, SDHC, LOC100507284, CHRNA2, DNM1, NIN, DYRK1B, OR1F2P, MYD88, RNF5, CBX8, LONP1, KANK1, SFT2D2, NR2F1, GABRA6, SLC39A1, ZBTB18, COL18A1, HOXC13,
RPS7, HOXD11, CPLX2, SLC33A1, TUBGCP3, SLC5A6, TMEM14B, MOSPD3, OR1A1, NR3C1, ENTPD2, EPN3, CCRL2, OR10C1, CTSD, GNL3LP1, ZNF446, ZNRD2, MSX2, YWHAQ, UBC, CD58, ACOX3, CEP97, MKKS
